BRD-K68185022_Ursolic Acid_A549_24.0_h_70.07_um
Homo sapiens, Harmonizome dataset LINCS L1000 CMAP Signatures of Differentially Expressed Genes for Small Molecules

Set type: small molecule perturbation
Association: gene-small molecule associations by differential expression of gene following small molecule perturbation
Measurement: gene expression by L1000 assay

Increased expression (76):
- 1060P11.3
- AKAP12 (A-kinase anchoring protein 12)
- ATF3 (activating transcription factor 3)
- ATM (ATM serine/threonine kinase)
- AZGP1 (alpha-2-glycoprotein 1, zinc-binding)
- AZU1 (azurocidin 1)
- BTG1 (BTG anti-proliferation factor 1)
- CBLB (Cbl proto-oncogene B)
- CCL20 (C-C motif chemokine ligand 20)
- CD55 (CD55 molecule (Cromer blood group))
- CHAC1 (ChaC glutathione specific gamma-glutamylcyclotransferase 1)
- CITED2 (Cbp/p300 interacting transactivator with ED-rich tail 2)
- CTSK (cathepsin K)
- CXCL1 (C-X-C motif chemokine ligand 1)
- CXCL2 (C-X-C motif chemokine ligand 2)
- CXCL3 (C-X-C motif chemokine ligand 3)
- CXCL8 (C-X-C motif chemokine ligand 8)
- DCN (decorin)
- DNAJB9 (DnaJ heat shock protein family (Hsp40) member B9)
- DOCK4 (dedicator of cytokinesis 4)
- DUSP1 (dual specificity phosphatase 1)
- DUSP5 (dual specificity phosphatase 5)
- DUSP6 (dual specificity phosphatase 6)
- EGFR (epidermal growth factor receptor)
- EMP1 (epithelial membrane protein 1)
- ETS1 (ETS proto-oncogene 1, transcription factor)
- FOSL1 (FOS like 1, AP-1 transcription factor subunit)
- GADD45A (growth arrest and DNA damage inducible alpha)
- GFPT1 (glutamine--fructose-6-phosphate transaminase 1)
- GPNMB (glycoprotein nmb)
- GPRC5A (G protein-coupled receptor class C group 5 member A)
- GUSBP11 (GUSB pseudogene 11)
- HERPUD1 (homocysteine inducible ER protein with ubiquitin like domain 1)
- HK2 (hexokinase 2)
- HMOX1 (heme oxygenase 1)
- HSPA1A (heat shock protein family A (Hsp70) member 1A)
- IER3 (immediate early response 3)
- IER5 (immediate early response 5)
- IGKC (immunoglobulin kappa constant)
- IGL (immunoglobulin lambda locus)
- IL6 (interleukin 6)
- INHBA (inhibin subunit beta A)
- ISG20 (interferon stimulated exonuclease gene 20)
- JUND (JunD proto-oncogene, AP-1 transcription factor subunit)
- KDM3A (lysine demethylase 3A)
- KLF2 (KLF transcription factor 2)
- KLF4 (KLF transcription factor 4)
- KLF6 (KLF transcription factor 6)
- LYZ (lysozyme)
- MAFF (MAF bZIP transcription factor F)
- MCL1 (MCL1 apoptosis regulator, BCL2 family member)
- MMP1 (matrix metallopeptidase 1)
- NFKBIB (NFKB inhibitor beta)
- PHLDA2 (pleckstrin homology like domain family A member 2)
- PIM2 (Pim-2 proto-oncogene, serine/threonine kinase)
- PPP1R15A (protein phosphatase 1 regulatory subunit 15A)
- PTGS2 (prostaglandin-endoperoxide synthase 2)
- RELB (RELB proto-oncogene, NF-kB subunit)
- RGCC (regulator of cell cycle)
- RGS5 (regulator of G protein signaling 5)
- RIPK2 (receptor interacting serine/threonine kinase 2)
- SAT1 (spermidine/spermine N1-acetyltransferase 1)
- SERPINB2 (serpin family B member 2)
- SOD2 (superoxide dismutase 2)
- STC1 (stanniocalcin 1)
- TIPARP (TCDD inducible poly(ADP-ribose) polymerase)
- TLE1 (TLE family member 1, transcriptional corepressor)
- TNIP1 (TNFAIP3 interacting protein 1)
- TP53BP2 (tumor protein p53 binding protein 2)
- TRIB1 (tribbles pseudokinase 1)
- TRIB3 (tribbles pseudokinase 3)
- TRIM2 (tripartite motif containing 2)
- VEGFA (vascular endothelial growth factor A)
- WDR45 (WD repeat domain 45)
- ZFAND5 (zinc finger AN1-type containing 5)
- ZFP36 (ZFP36 zinc finger CCCH-type)

Decreased expression (107):
- AKR1C1 (aldo-keto reductase family 1 member C1)
- FGB (fibrinogen beta chain)
- STRA13
- SKP2 (S-phase kinase associated protein 2)
- FXYD2 (FXYD domain containing ion transport regulator 2)
- DCK (deoxycytidine kinase)
- HPF1 (histone PARylation factor 1)
- AKR1C3 (aldo-keto reductase family 1 member C3)
- HLTF (helicase like transcription factor)
- PRSS23 (serine protease 23)
- ALDH2 (aldehyde dehydrogenase 2 family member)
- NIPSNAP1 (nipsnap homolog 1)
- MPHOSPH9 (M-phase phosphoprotein 9)
- TMEM14A (transmembrane protein 14A)
- CDH1 (cadherin 1)
- RBP1 (retinol binding protein 1)
- HOPX (HOP homeobox)
- LSM4 (LSM4 homolog, U6 small nuclear RNA and mRNA degradation associated)
- PEG10 (paternally expressed 10)
- FGA (fibrinogen alpha chain)
- IGFBP4 (insulin like growth factor binding protein 4)
- CPS1 (carbamoyl-phosphate synthase 1)
- CD24 (CD24 molecule)
- HADH (hydroxyacyl-CoA dehydrogenase)
- TMPO (thymopoietin)
- PFN2 (profilin 2)
- CARHSP1 (calcium regulated heat stable protein 1)
- SKP1 (S-phase kinase associated protein 1)
- IMPA2 (inositol monophosphatase 2)
- FCGBP (Fc gamma binding protein)
- KIF14 (kinesin family member 14)
- POP5 (POP5 ribonuclease P/MRP subunit)
- NTS (neurotensin)
- SERPINB9 (serpin family B member 9)
- RFC5 (replication factor C subunit 5)
- HSDL2 (hydroxysteroid dehydrogenase like 2)
- KRT10 (keratin 10)
- LBH (LBH regulator of Wnt signaling pathway)
- BRCA1 (BRCA1 DNA repair associated)
- TCIM (transcriptional and immune response regulator)
- RPA3 (replication protein A3)
- GRB14 (growth factor receptor bound protein 14)
- GINS2 (GINS complex subunit 2)
- TESC (tescalcin)
- ID2 (inhibitor of DNA binding 2)
- FGG (fibrinogen gamma chain)
- DEFB1 (defensin beta 1)
- UCHL1 (ubiquitin C-terminal hydrolase L1)
- TOP2A (DNA topoisomerase II alpha)
- AKR1B10 (aldo-keto reductase family 1 member B10)
- PLK1 (polo like kinase 1)
- UBE2A (ubiquitin conjugating enzyme E2 A)
- CRYZ (crystallin zeta)
- ICMT (isoprenylcysteine carboxyl methyltransferase)
- DNA2 (DNA replication helicase/nuclease 2)
- UQCR10 (ubiquinol-cytochrome c reductase, complex III subunit X)
- MYCBP (MYC binding protein)
- CP (ceruloplasmin)
- CCNA2 (cyclin A2)
- NPY (neuropeptide Y)
- TUBA4A (tubulin alpha 4a)
- AKAP7 (A-kinase anchoring protein 7)
- BIRC5 (baculoviral IAP repeat containing 5)
- PLS1 (plastin 1)
- DKK1 (dickkopf Wnt signaling pathway inhibitor 1)
- UPK1B (uroplakin 1B)
- NME4 (NME/NM23 nucleoside diphosphate kinase 4)
- MXRA7 (matrix remodeling associated 7)
- DCXR (dicarbonyl and L-xylulose reductase)
- CBX5 (chromobox 5)
- CHEK2 (checkpoint kinase 2)
- MAP2K6 (mitogen-activated protein kinase kinase 6)
- UCP2 (uncoupling protein 2)
- PRKCA (protein kinase C alpha)
- CDH2 (cadherin 2)
- GPX3 (glutathione peroxidase 3)
- SEPHS1 (selenophosphate synthetase 1)
- UBR7 (ubiquitin protein ligase E3 component n-recognin 7)
- IDI1 (isopentenyl-diphosphate delta isomerase 1)
- IGFBP1 (insulin like growth factor binding protein 1)
- TSEN2 (tRNA splicing endonuclease subunit 2)
- ALDH3A1 (aldehyde dehydrogenase 3 family member A1)
- TCN1 (transcobalamin 1)
- MRPS16 (mitochondrial ribosomal protein S16)
- MPZL1 (myelin protein zero like 1)
- VAV3 (vav guanine nucleotide exchange factor 3)
- HGD (homogentisate 1,2-dioxygenase)
- CMC2 (C-X9-C motif containing 2)
- AKR1C2 (aldo-keto reductase family 1 member C2)
- RARRES1 (retinoic acid receptor responder 1)
- VRK1 (VRK serine/threonine kinase 1)
- CDK1 (cyclin dependent kinase 1)
- ST3GAL5 (ST3 beta-galactoside alpha-2,3-sialyltransferase 5)
- MARCKSL1 (MARCKS like 1)
- ID1 (inhibitor of DNA binding 1)
- ABAT (4-aminobutyrate aminotransferase)
- SNRNP25 (small nuclear ribonucleoprotein U11/U12 subunit 25)
- CAMK2N1 (calcium/calmodulin dependent protein kinase II inhibitor 1)
- HMGN3 (high mobility group nucleosomal binding domain 3)
- MMD (monocyte to macrophage differentiation associated)
- NUP210 (nucleoporin 210)
- LBR (lamin B receptor)
- LSM3 (LSM3 homolog, U6 small nuclear RNA and mRNA degradation associated)
- TSPAN6 (tetraspanin 6)
- SGPL1 (sphingosine-1-phosphate lyase 1)
- ANXA7 (annexin A7)
- SPP1 (secreted phosphoprotein 1)
